Gene set: Almonertinib (mesylate)_AN3 CA
Species: Homo sapiens
Database: Harmonizome dataset Tahoe Therapeutics Tahoe 100M Perturbation Atlas
Description: Almonertinib (mesylate) perturbation in AN3 CA cell line (Tahoe Therapeutics)
Set type: drug perturbation
Association: gene-drug perturbation associations by differential expression of gene following drug perturbation
Measurement: gene expression by RNA-seq

Increased expression (100):
- MEST (mesoderm specific transcript)
- EEF1A1 (eukaryotic translation elongation factor 1 alpha 1)
- HNRNPA1 (heterogeneous nuclear ribonucleoprotein A1)
- NFIB (nuclear factor I B)
- HNRNPA2B1 (heterogeneous nuclear ribonucleoprotein A2/B1)
- GSE1 (Gse1 coiled-coil protein)
- CALR (calreticulin)
- HNRNPH1 (heterogeneous nuclear ribonucleoprotein H1)
- HOXA3 (homeobox A3)
- PRELID2 (PRELI domain containing 2)
- MKI67 (marker of proliferation Ki-67)
- PTMA (prothymosin alpha)
- TPM3 (tropomyosin 3)
- DNAJC5 (DnaJ heat shock protein family (Hsp40) member C5)
- MED13L (mediator complex subunit 13L)
- RPS12 (ribosomal protein S12)
- LSM14A (LSM14A mRNA processing body assembly factor)
- MYH9 (myosin heavy chain 9)
- RPL13A (ribosomal protein L13a)
- LMNB1 (lamin B1)
- SFPQ (splicing factor proline and glutamine rich)
- YEATS2 (YEATS domain containing 2)
- CNN3 (calponin 3)
- UBC (ubiquitin C)
- IGF2BP2 (insulin like growth factor 2 mRNA binding protein 2)
- ARHGAP21 (Rho GTPase activating protein 21)
- DST (dystonin)
- ZNF292 (zinc finger protein 292)
- VEGFA (vascular endothelial growth factor A)
- ZFHX3 (zinc finger homeobox 3)
- AKR1C2 (aldo-keto reductase family 1 member C2)
- YWHAE (tyrosine 3-monooxygenase/tryptophan 5-monooxygenase activation protein epsilon)
- TNIP1 (TNFAIP3 interacting protein 1)
- EEF1G (eukaryotic translation elongation factor 1 gamma)
- HIPK2 (homeodomain interacting protein kinase 2)
- SH3PXD2A (SH3 and PX domains 2A)
- DYRK1A (dual specificity tyrosine phosphorylation regulated kinase 1A)
- SPAG5 (sperm associated antigen 5)
- EYA1 (EYA transcriptional coactivator and phosphatase 1)
- MACF1 (microtubule actin crosslinking factor 1)
- NAV2 (neuron navigator 2)
- SOD2 (superoxide dismutase 2)
- FLNA (filamin A)
- DDX3X (DEAD-box helicase 3 X-linked)
- HDGF (heparin binding growth factor)
- TRIP12 (thyroid hormone receptor interactor 12)
- SEC61G (SEC61 translocon subunit gamma)
- UBE3A (ubiquitin protein ligase E3A)
- MT2A (metallothionein 2A)
- HNRNPA3 (heterogeneous nuclear ribonucleoprotein A3)
- HOXC6 (homeobox C6)
- HMGB2 (high mobility group box 2)
- FAM219A (family with sequence similarity 219 member A)
- YWHAQ (tyrosine 3-monooxygenase/tryptophan 5-monooxygenase activation protein theta)
- RPL3 (ribosomal protein L3)
- GALNT18 (polypeptide N-acetylgalactosaminyltransferase 18)
- FNDC3B (fibronectin type III domain containing 3B)
- ACBD3 (acyl-CoA binding domain containing 3)
- WDR43 (WD repeat domain 43)
- PITPNC1 (phosphatidylinositol transfer protein cytoplasmic 1)
- CEP70 (centrosomal protein 70)
- MAP3K1 (mitogen-activated protein kinase kinase kinase 1)
- HP1BP3 (heterochromatin protein 1 binding protein 3)
- SEPTIN9 (septin 9)
- FUBP1 (far upstream element binding protein 1)
- USP13 (ubiquitin specific peptidase 13)
- MGP (matrix Gla protein)
- VGLL4 (vestigial like family member 4)
- GPR107 (G protein-coupled receptor 107)
- HOXC4 (homeobox C4)
- RAD23B (RAD23 nucleotide excision repair protein B)
- TBC1D5 (TBC1 domain family member 5)
- GANAB (glucosidase II alpha subunit)
- NAMPT (nicotinamide phosphoribosyltransferase)
- CAMTA1 (calmodulin binding transcription activator 1)
- BRD2 (bromodomain containing 2)
- ADD1 (adducin 1)
- ARHGEF12 (Rho guanine nucleotide exchange factor 12)
- NCOR2 (nuclear receptor corepressor 2)
- PBX3 (PBX homeobox 3)
- EFNA5 (ephrin A5)
- CCNL1 (cyclin L1)
- EPC1 (enhancer of polycomb 1)
- RPS3 (ribosomal protein S3)
- SAMD4A (sterile alpha motif domain containing 4A)
- TMSB4X (thymosin beta 4 X-linked)
- SUCO (SUN domain containing ossification factor)
- FGFR2 (fibroblast growth factor receptor 2)
- BCL2L1 (BCL2 like 1)
- TSHZ2 (teashirt zinc finger homeobox 2)
- KHSRP (KH-type splicing regulatory protein)
- CEP170 (centrosomal protein 170)
- PNISR (PNN interacting serine and arginine rich protein)
- MED17 (mediator complex subunit 17)
- WTAP (WT1 associated protein)
- VEZT (vezatin, adherens junctions transmembrane protein)
- TOP2B (DNA topoisomerase II beta)
- MSI2 (musashi RNA binding protein 2)
- FCHSD2 (FCH and double SH3 domains 2)
- LAMC1 (laminin subunit gamma 1)

Decreased expression (100):
CADM2 VIM PDE4D GAPDH JMJD1C FBXO11 NIPBL HMGA2 SOX4 RAB7A IER3 MSRB3 BCOR SCD B3GALT1 UBE2D2 GMDS RANBP17 RPS6 RBPJ RPLP1 ARIH1 SENP6 TCF12 AFF4
FTL ASH1L RFX7 CHD9 CANX RPS24 HSP90AA1 IGF2R ARL6IP1 TUT4 NDRG1 KDM5B NFAT5 DOCK3 KMT2C PDIA3 KLHL24 MEOX2 LOC112694756 SEPTIN11 RABGEF1 TRIO SEC31A PHF3 HNRNPC
PCDH7 ARID4B NBEA TULP4 MAP1B VCL ZFAND3 MON2 TRA2A APBB2 ACTG1 EIF4G3 PTPN12 SHISA3 SLC19A1 USP15 AGO3 GOLM2 MATR3 MTHFD1L RNF130 CTBP2 SHOC2 TOMM20 UBXN4
ZMYM2 PARD3 RFC3 PAFAH1B1 POU2F1 SLC25A36 MAP4K5 NSD3 TOP1 ANKRD11 NEK7 SSBP2 NAP1L1 CAMK2D RBM5 IRF2BP2 TBCA HDLBP TOP2A ERBIN KDM6A FAF1 RPL12 PPP2R5E NPEPPS
